# CRCGN013_HEPG2_24H:J20

Organism: Homo sapiens
Source: Harmonizome dataset Carcinogenome Chemical Perturbation Carcinogenicity Signatures
Set type: small molecule perturbation
Association: gene-small molecule perturbation associations by differential expression of gene following small molecule perturbation
Measurement: gene expression by L1000 assay

CH-223191 10.5 um perturbation at 24 h in HEPG2 (Carcinogenome)

Increased expression (77):
E2F2, CIAO3, PNKP, PPARG, CEBPD, GNAI1, IKBKE, NOTCH1, INPP4B, DYNLT3, LCN2, KLHL9, SSBP2, PFKL, RRS1, MUC13, RAB21, SPRED2, MTHFD2, RBP3, GPER1, JADE2, LGALS4, TDRD12, CCNH,
GUCY2C, LSR, SULF1, PFKFB4, ANO3, INPP1, IHH, RAB11FIP1, TIPARP, HR, VIL1, DLX6, ARHGEF16, FRMD1, CHRNG, HEYL, TCL1B, ACADS, ANKRD40CL, RNF186, GUCA2A, JUP, KDM5A, NPHS1, MEP1A,
RAB40C, RFX2, UGT1A8, EPS8L3, MYO1A, TRIM15, ZNF324B, FABP1, GPX2, CEBPE, CAMKV, CDC45, CYP4F12, CCDC134, HPCA, GIPC2, PALM, TPSD1, TM4SF20, PLCH2, TUT1, AGPAT2, SP3, AMN, WASHC3,
GATA2, LPAR2

Decreased expression (34):
GNAS, ZNF274, NUP85, HMGCS1, NT5DC2, TARBP1, ETFB, MRPS2, STUB1, OXA1L, ILK, CDK6, AURKB, NFKBIA, TLE1, HACD3, SLC7A5, CNDP2, MAP4K4, CARMIL1, KCTD2, LY86, CPSF4, HMG20B, CCNB2,
UBE3C, PSRC1, KIF14, MRPS7, DNMT1, JPT1, IER5, BCL6, PLK1
